CPC019 PC3 6H-BRD-K86899078-10.0
Homo sapiens, Enrichr library LINCS L1000 Chem Pert

Set type: genes differentially expressed after treatment with a drug or compound
Resource: https://clue.io/

Up-regulated or higher (53):
CDC40 ATF1 HSD17B11 NALF2 FAIM CDH3 NR0B2 NAXD CIZ1 ESR1 CARMIL1 CLTA FBXL12 COL1A1 APOE HEBP1 HNRNPH3 CENPS ASPH ATP6V1D CASQ1 EP400 SLC25A5 CR2 BATF
CASP10 GNB5 DSG2 NR0B1 CTF1 SMNDC1 FAM149B1 CACYBP ADH5 NOS3 CHRDL1 ELK4 DSP NOTCH1 CCR9 NNT EIF1AX CA4 NPHP4 COPZ2 KIRREL1 CHRNG CALHM2 C5 HDAC6
DNAI2 PTK2B PPIL2

Down-regulated or lower (14):
BCL2L1, NPR2, HDLBP, EED, C6orf62, IFNA14, HUNK, TAPBPL, TERF2IP, CDADC1, MAPKAPK2, AGPAT4, DHX34, HUS1
